CPC006 A375 24H-BRD-K26664453-10.0
Homo sapiens, Enrichr library LINCS L1000 Chem Pert

Set type: genes differentially expressed after treatment with a drug or compound
Resource: https://clue.io/

Up-regulated or higher (91):
- ACO2 (aconitase 2)
- ACSBG1 (acyl-CoA synthetase bubblegum family member 1)
- AKT1 (AKT serine/threonine kinase 1)
- AKT2 (AKT serine/threonine kinase 2)
- ALG12 (ALG12 alpha-1,6-mannosyltransferase)
- ANAPC5 (anaphase promoting complex subunit 5)
- ANKMY1 (ankyrin repeat and MYND domain containing 1)
- APOBR (apolipoprotein B receptor)
- APOE (apolipoprotein E)
- APPBP2 (amyloid beta precursor protein binding protein 2)
- AQP4 (aquaporin 4)
- ARHGAP33 (Rho GTPase activating protein 33)
- ARHGAP35 (Rho GTPase activating protein 35)
- ASCL1 (achaete-scute family bHLH transcription factor 1)
- ASF1B (anti-silencing function 1B histone chaperone)
- ATF1 (activating transcription factor 1)
- ATXN2L (ataxin 2 like)
- BCLAF1 (BCL2 associated transcription factor 1)
- BHLHE40 (basic helix-loop-helix family member e40)
- BRD3OS (BRD3 opposite strand)
- CA3 (carbonic anhydrase 3)
- CDC25B (cell division cycle 25B)
- CDKN2D (cyclin dependent kinase inhibitor 2D)
- CEP83 (centrosomal protein 83)
- CHAC1 (ChaC glutathione specific gamma-glutamylcyclotransferase 1)
- CLTA (clathrin light chain A)
- CRH (corticotropin releasing hormone)
- CRTC3 (CREB regulated transcription coactivator 3)
- CRY2 (cryptochrome circadian regulator 2)
- CSPG4 (chondroitin sulfate proteoglycan 4)
- DBH (dopamine beta-hydroxylase)
- DBI (diazepam binding inhibitor, acyl-CoA binding protein)
- DDX4 (DEAD-box helicase 4)
- DGCR6L (DiGeorge syndrome critical region gene 6 like)
- DLD (dihydrolipoamide dehydrogenase)
- DNMT3L (DNA methyltransferase 3 like)
- DPY19L4 (dpy-19 like 4)
- DST (dystonin)
- DSTNP2 (DSTN pseudogene 2)
- DUSP22 (dual specificity phosphatase 22)
- EBP (EBP cholestenol delta-isomerase)
- EN1 (engrailed homeobox 1)
- ESM1 (endothelial cell specific molecule 1)
- FAM149B1 (family with sequence similarity 149 member B1)
- FASTKD2 (FASTK mitochondrial RNA regulator 2)
- FERMT2 (FERM domain containing kindlin 2)
- FOXL1 (forkhead box L1)
- FOXM1 (forkhead box M1)
- FZD9 (frizzled class receptor 9)
- GCLC (glutamate-cysteine ligase catalytic subunit)
- GNL3L (G protein nucleolar 3 like)
- GRIN1 (glutamate ionotropic receptor NMDA type subunit 1)
- HERC5 (HECT and RLD domain containing E3 ubiquitin protein ligase 5)
- HNRNPH3 (heterogeneous nuclear ribonucleoprotein H3)
- HUS1 (HUS1 checkpoint clamp component)
- IFNA14 (interferon alpha 14)
- IFRD1 (interferon related developmental regulator 1)
- IFT122 (intraflagellar transport 122)
- IFT81 (intraflagellar transport 81)
- INHBE (inhibin subunit beta E)
- INPP5D (inositol polyphosphate-5-phosphatase D)
- KNG1 (kininogen 1)
- LETM1 (leucine zipper and EF-hand containing transmembrane protein 1)
- MAGOHB (mago homolog B, exon junction complex subunit)
- MAP2K2 (mitogen-activated protein kinase kinase 2)
- MAPRE3 (microtubule associated protein RP/EB family member 3)
- MARS1 (methionyl-tRNA synthetase 1)
- MEIS3P1 (Meis homeobox 3 pseudogene 1)
- MISP (mitotic spindle positioning)
- MT1G (metallothionein 1G)
- NCR3 (natural cytotoxicity triggering receptor 3)
- NPM1 (nucleophosmin 1)
- NR0B1 (nuclear receptor subfamily 0 group B member 1)
- NRXN2 (neurexin 2)
- NUDT2 (nudix hydrolase 2)
- PACSIN3 (protein kinase C and casein kinase substrate in neurons 3)
- PBX1 (PBX homeobox 1)
- PEBP1 (phosphatidylethanolamine binding protein 1)
- PKP3 (plakophilin 3)
- PMEPA1 (prostate transmembrane protein, androgen induced 1)
- PTBP2 (polypyrimidine tract binding protein 2)
- RELB (RELB proto-oncogene, NF-kB subunit)
- RTN3 (reticulon 3)
- SMARCA4 (SWI/SNF related BAF chromatin remodeling complex subunit ATPase 4)
- SMC1A (structural maintenance of chromosomes 1A)
- SNHG20 (small nucleolar RNA host gene 20)
- SYNRG (synergin gamma)
- TDRD3 (tudor domain containing 3)
- TJP1 (tight junction protein 1)
- TP53 (tumor protein p53)
- WSB1 (WD repeat and SOCS box containing 1)

Down-regulated or lower (231):
AMD1, YJU2, GABRA5, ABCD1, NGRN, H2AC8, PIP4K2B, ENOPH1, PRKCD, FIRRM, ARAP3, ADGRA2, GPR25, ANKLE2, ARL2, CYP3A43, HNRNPC, CHKA, KHDC4, FUBP1, GPLD1, AMH, ASNS, HMGCS1, GPX7,
CDK2, GIP, ANKRD36BP2, NOSIP, GLP2R, ARHGEF2, CDH18, SATB1, DLX4, DENND5A, FGFR2, DDX19A, CHD9, DAXX, GFI1B, DTNB, PAFAH1B3, CAMK2G, ARHGAP26, ATP6V1D, IKBKE, RBM15B, TIMM17B, ANKHD1, EIF4G1,
GUCY1A2, PTPRC, FBXW4P1, ITGB5, EFHD2, H1-1, HAMP, AJAP1, CYP2D6, TRAM2, PPP1R13B, DDOST, ATP5MJ, EED, COL5A1, APPBP2, CDC123, DHRS2, GNPDA1, ZC2HC1C, CDKL5, ARMC8, FBXO11, CDC42EP3, PTPN21,
FLJ11292, ERI2, CHIC2, SACK1E, GUCA2B, CRK, DNAJC9, ATP6V0A1, CDC14A, ADGRE3, AP1M2, FOLH1, PRUNE1, FRAT1, CETP, BTN3A1, H2BC9, FERMT2, CES3, ANXA5, ANK3, AHNAK, APP, BCLAF1, GDF2,
APAF1, GPATCH3, ARSB, AP4S1, DCAKD, CLDN9, CEACAM21, EPHA4, H2AC6, GATA3, CIC, WASF3, ANXA3, DBN1, CD47, LAGE3, CD86, TFDP1, GRK3, DSCC1, ANKRD12, ARMC9, GK, GNB2, CENPA,
CASP10, ALOX12, ASXL1, ATP6AP2, DNAJC1, ACTA1, GAS7, ASB1, AMBRA1, ASTN1, BCR, ALAD, CIAO3, GNA11, CCL18, COL4A6, GTF2A1, CEP290, ANKRD27, MYL9, C7, GSTA1, ACTB, IL1B, GPM6B,
CYP2C9, RPL39L, IMPG1, ADCY1, HTR3A, DUSP3, GMIP, HPGDS, ACTR5, CD6, BFSP2, GNAS, HROB, HAL, AAK1, NENF, GABRG2, ZNF821, ATP8B4, ARFIP1, SLC37A4, ADAM5, BCAT1, DYNC1H1, GORASP2,
BACH1, FGF18, FRAT2, SNCA, CD84, CACNA2D1, GNB3, EIF4EBP1, ARL4C, ABHD2, CDC16, MELK, EGFR, ALOX5, IGFBP3, CYP2A6, STAT5B, BCL6, GGTLC2, GTPBP4, ARHGEF10, GRN, ELMO1, H2BC5, C2CD2,
FXYD3, SMC4, LSR, DOK4, COA1, ARRB2, PIGB, GRAMD1C, RPN1, ARIH2, ZNF83, CNTLN, DEGS1, PSME2, OXCT1, CHRNA4, ALOX12B, ARL1, BABAM2, TGFBR2, GMPR2, APC2, ACOT13, FAM215A, H2AZ2,
ATM, KIFBP, ELF5, ARHGEF40, ARHGDIB, ZNF862
